Set: Capivasertib_KATO III
Species: Homo sapiens
Database: Harmonizome dataset Tahoe Therapeutics Tahoe 100M Perturbation Atlas
Description: Capivasertib perturbation in KATO III cell line (Tahoe Therapeutics)
Set type: drug perturbation
Association: gene-drug perturbation associations by differential expression of gene following drug perturbation
Measurement: gene expression by RNA-seq

Increased expression (100):
- GAPDH (glyceraldehyde-3-phosphate dehydrogenase)
- FTH1 (ferritin heavy chain 1)
- P4HB (prolyl 4-hydroxylase subunit beta)
- TPT1 (tumor protein, translationally-controlled 1)
- MBNL2 (muscleblind like splicing regulator 2)
- TMC5 (transmembrane channel like 5)
- RPS6 (ribosomal protein S6)
- AKAP13 (A-kinase anchoring protein 13)
- GPRC5A (G protein-coupled receptor class C group 5 member A)
- RAB7A (RAB7A, member RAS oncogene family)
- GFPT1 (glutamine--fructose-6-phosphate transaminase 1)
- BCL2L1 (BCL2 like 1)
- GOLGA4 (golgin A4)
- SEPTIN9 (septin 9)
- AKAP9 (A-kinase anchoring protein 9)
- FNDC3B (fibronectin type III domain containing 3B)
- FTL (ferritin light chain)
- EXT1 (exostosin glycosyltransferase 1)
- SRRM2 (serine/arginine repetitive matrix 2)
- CD55 (CD55 molecule (Cromer blood group))
- EIF1 (eukaryotic translation initiation factor 1)
- TNFRSF21 (TNF receptor superfamily member 21)
- UBE2H (ubiquitin conjugating enzyme E2 H)
- RPS12 (ribosomal protein S12)
- SMAD3 (SMAD family member 3)
- AREG (amphiregulin)
- LMO7 (LIM domain 7)
- RPS25 (ribosomal protein S25)
- LCN2 (lipocalin 2)
- KLHL29 (kelch like family member 29)
- ANXA2 (annexin A2)
- HSPA8 (heat shock protein family A (Hsp70) member 8)
- NUPR1 (nuclear protein 1, transcriptional regulator)
- RPS3 (ribosomal protein S3)
- SPTBN1 (spectrin beta, non-erythrocytic 1)
- RABGEF1 (RAB guanine nucleotide exchange factor 1)
- HLA-A (major histocompatibility complex, class I, A)
- SLC7A11 (solute carrier family 7 member 11)
- LOC112694756 (uncharaterized LOC112694756)
- SNX9 (sorting nexin 9)
- PPP1R15A (protein phosphatase 1 regulatory subunit 15A)
- ZFAND3 (zinc finger AN1-type containing 3)
- NFAT5 (nuclear factor of activated T cells 5)
- CEACAM5 (CEA cell adhesion molecule 5)
- SEC31A (SEC31 homolog A, COPII component)
- HM13 (histocompatibility minor 13)
- ARHGAP29 (Rho GTPase activating protein 29)
- MCU (mitochondrial calcium uniporter)
- H1-0 (H1.0 linker histone)
- RPL27 (ribosomal protein L27)
- SIK3 (SIK family kinase 3)
- KMT2C (lysine methyltransferase 2C)
- RPS8 (ribosomal protein S8)
- ANXA1 (annexin A1)
- JMJD1C (jumonji domain containing 1C)
- CTNND1 (catenin delta 1)
- MPRIP (myosin phosphatase Rho interacting protein)
- TAX1BP1 (Tax1 binding protein 1)
- N4BP2L2 (NEDD4 binding protein 2 like 2)
- SEC61A1 (SEC61 translocon subunit alpha 1)
- POLR2A (RNA polymerase II subunit A)
- RPL26 (ribosomal protein L26)
- PLEC (plectin)
- TM9SF4 (transmembrane 9 superfamily member 4)
- DSCAM (DS cell adhesion molecule)
- IGF2BP2 (insulin like growth factor 2 mRNA binding protein 2)
- RPL28 (ribosomal protein L28)
- HKDC1 (hexokinase domain containing 1)
- SMURF1 (SMAD specific E3 ubiquitin protein ligase 1)
- ITGA3 (integrin subunit alpha 3)
- PTPN12 (protein tyrosine phosphatase non-receptor type 12)
- SHB (SH2 domain containing adaptor protein B)
- RPL19 (ribosomal protein L19)
- ARHGEF12 (Rho guanine nucleotide exchange factor 12)
- FAM135A (family with sequence similarity 135 member A)
- CMIP (c-Maf inducing protein)
- CLDN4 (claudin 4)
- GRB10 (growth factor receptor bound protein 10)
- RPL35A (ribosomal protein L35a)
- SLC38A2 (solute carrier family 38 member 2)
- VMP1 (vacuole membrane protein 1)
- RPL23 (ribosomal protein L23)
- MYH9 (myosin heavy chain 9)
- ANKRD17 (ankyrin repeat domain 17)
- RPS19 (ribosomal protein S19)
- COPA (coat protein complex I subunit alpha)
- GARS1 (glycyl-tRNA synthetase 1)
- POTEF (POTE ankyrin domain family member F)
- SUPT6H (SPT6 homolog, histone chaperone and transcription elongation factor)
- ARHGAP42 (Rho GTPase activating protein 42)
- BAIAP2L1 (BAR/IMD domain containing adaptor protein 2 like 1)
- DSTN (destrin, actin depolymerizing factor)
- CHCHD2 (coiled-coil-helix-coiled-coil-helix domain containing 2)
- S100P (S100 calcium binding protein P)
- RPL37 (ribosomal protein L37)
- IFI27 (interferon alpha inducible protein 27)
- HLA-B (major histocompatibility complex, class I, B)
- EIF4B (eukaryotic translation initiation factor 4B)
- CALU (calumenin)
- ITGA2 (integrin subunit alpha 2)

Decreased expression (100):
- NPSR1 (neuropeptide S receptor 1)
- GMDS (GDP-mannose 4,6-dehydratase)
- CEMIP (cell migration inducing hyaluronidase 1)
- MAML2 (mastermind like transcriptional coactivator 2)
- HSD17B12 (hydroxysteroid 17-beta dehydrogenase 12)
- ATF7IP2 (activating transcription factor 7 interacting protein 2)
- AHR (aryl hydrocarbon receptor)
- ANLN (anillin, actin binding protein)
- EHBP1 (EH domain binding protein 1)
- HNRNPA2B1 (heterogeneous nuclear ribonucleoprotein A2/B1)
- TFRC (transferrin receptor)
- SAMD12 (sterile alpha motif domain containing 12)
- IMMP2L (inner mitochondrial membrane peptidase subunit 2)
- CEACAM6 (CEA cell adhesion molecule 6)
- ITGA6 (integrin subunit alpha 6)
- FGFR2 (fibroblast growth factor receptor 2)
- TRPS1 (transcriptional repressor GATA binding 1)
- ANO1 (anoctamin 1)
- TOP2A (DNA topoisomerase II alpha)
- POF1B (POF1B actin binding protein)
- MECOM (MDS1 and EVI1 complex locus)
- RAD51B (RAD51 paralog B)
- DIAPH3 (diaphanous related formin 3)
- DIAPH2 (diaphanous related formin 2)
- SCD (stearoyl-CoA desaturase)
- SMC4 (structural maintenance of chromosomes 4)
- FAT1 (FAT atypical cadherin 1)
- ACACA (acetyl-CoA carboxylase alpha)
- ECT2 (epithelial cell transforming 2)
- SYNE2 (spectrin repeat containing nuclear envelope protein 2)
- DLG1 (discs large MAGUK scaffold protein 1)
- CDK6 (cyclin dependent kinase 6)
- ASPH (aspartate beta-hydroxylase)
- HSP90B1 (heat shock protein 90 beta family member 1)
- POLA1 (DNA polymerase alpha 1, catalytic subunit)
- HSP90AA1 (heat shock protein 90 alpha family class A member 1)
- RRBP1 (ribosome binding protein 1)
- EZH2 (enhancer of zeste 2 polycomb repressive complex 2 subunit)
- SLCO1B3-SLCO1B7 (SLCO1B3-SLCO1B7 readthrough)
- HNRNPU (heterogeneous nuclear ribonucleoprotein U)
- KRT18 (keratin 18)
- XPO1 (exportin 1)
- BRCA1 (BRCA1 DNA repair associated)
- MKI67 (marker of proliferation Ki-67)
- CALM2 (calmodulin 2)
- ATP1B1 (ATPase Na+/K+ transporting subunit beta 1)
- HMGCS1 (3-hydroxy-3-methylglutaryl-CoA synthase 1)
- STAT1 (signal transducer and activator of transcription 1)
- ETV6 (ETS variant transcription factor 6)
- NFIA (nuclear factor I A)
- KLF5 (KLF transcription factor 5)
- SLC12A2 (solute carrier family 12 member 2)
- TNIK (TRAF2 and NCK interacting kinase)
- SPIDR (scaffold protein involved in DNA repair)
- ADD3 (adducin 3)
- SUPT3H (SPT3 homolog, SAGA and STAGA complex component)
- ACSL3 (acyl-CoA synthetase long chain family member 3)
- LUC7L3 (LUC7 like 3 pre-mRNA splicing factor)
- NPM1 (nucleophosmin 1)
- ARHGAP6 (Rho GTPase activating protein 6)
- SLC6A14 (solute carrier family 6 member 14)
- ATAD2 (ATPase family AAA domain containing 2)
- ROCK2 (Rho associated coiled-coil containing protein kinase 2)
- DDX5 (DEAD-box helicase 5)
- PDE4D (phosphodiesterase 4D)
- HSPA5 (heat shock protein family A (Hsp70) member 5)
- TMEM135 (transmembrane protein 135)
- CENPP (centromere protein P)
- PRKDC (protein kinase, DNA-activated, catalytic subunit)
- ATRX (ATRX chromatin remodeler)
- SCAPER (S-phase cyclin A associated protein in the ER)
- CCND1 (cyclin D1)
- DGKH (diacylglycerol kinase eta)
- MTAP (methylthioadenosine phosphorylase)
- EXOC4 (exocyst complex component 4)
- TANC1 (tetratricopeptide repeat, ankyrin repeat and coiled-coil containing 1)
- XYLT1 (xylosyltransferase 1)
- FANCI (FA complementation group I)
- PHF14 (PHD finger protein 14)
- FDFT1 (farnesyl-diphosphate farnesyltransferase 1)
- PRELID2 (PRELI domain containing 2)
- RFC3 (replication factor C subunit 3)
- PLEKHA5 (pleckstrin homology domain containing A5)
- GNAQ (G protein subunit alpha q)
- TPX2 (TPX2 microtubule nucleation factor)
- TBC1D5 (TBC1 domain family member 5)
- LRBA (LPS responsive beige-like anchor protein)
- HNRNPH1 (heterogeneous nuclear ribonucleoprotein H1)
- VTI1A (vesicle transport through interaction with t-SNAREs 1A)
- DEK (DEK proto-oncogene)
- CBX3 (chromobox 3)
- PRKCA (protein kinase C alpha)
- PCDH7 (protocadherin 7)
- LRPPRC (leucine rich pentatricopeptide repeat containing)
- RRM2 (ribonucleotide reductase regulatory subunit M2)
- NUCKS1 (nuclear casein kinase and cyclin dependent kinase substrate 1)
- TMEM123 (transmembrane protein 123)
- AHNAK (AHNAK nucleoprotein)
- MTHFD1L (methylenetetrahydrofolate dehydrogenase (NADP+ dependent) 1 like)
- DDX3X (DEAD-box helicase 3 X-linked)
